Cilostazol_SNU-423
Homo sapiens, Harmonizome dataset Tahoe Therapeutics Tahoe 100M Perturbation Atlas

Cilostazol perturbation in SNU-423 cell line (Tahoe Therapeutics)

Set type: drug perturbation
Association: gene-drug perturbation associations by differential expression of gene following drug perturbation
Measurement: gene expression by RNA-seq

Increased expression (100):
- VEGFA (vascular endothelial growth factor A)
- FN1 (fibronectin 1)
- MYH9 (myosin heavy chain 9)
- EEF2 (eukaryotic translation elongation factor 2)
- SPARC (secreted protein acidic and cysteine rich)
- ITGB1 (integrin subunit beta 1)
- MSN (moesin)
- MKI67 (marker of proliferation Ki-67)
- FRMD4A (FERM domain containing 4A)
- EEF1A1 (eukaryotic translation elongation factor 1 alpha 1)
- COL6A3 (collagen type VI alpha 3 chain)
- NAMPT (nicotinamide phosphoribosyltransferase)
- NAV2 (neuron navigator 2)
- FNDC3B (fibronectin type III domain containing 3B)
- CADM1 (cell adhesion molecule 1)
- CENPF (centromere protein F)
- UGCG (UDP-glucose ceramide glucosyltransferase)
- IGFN1 (immunoglobulin like and fibronectin type III domain containing 1)
- FLNA (filamin A)
- FTH1 (ferritin heavy chain 1)
- ICAM1 (intercellular adhesion molecule 1)
- TOP2A (DNA topoisomerase II alpha)
- ELL2 (elongation factor for RNA polymerase II 2)
- TNIP1 (TNFAIP3 interacting protein 1)
- HSP90AB1 (heat shock protein 90 alpha family class B member 1)
- OPTN (optineurin)
- USP9X (ubiquitin specific peptidase 9 X-linked)
- RPS3 (ribosomal protein S3)
- CCNL1 (cyclin L1)
- ATP13A3 (ATPase 13A3)
- ZMIZ1 (zinc finger MIZ-type containing 1)
- VCAN (versican)
- C3 (complement C3)
- MYOF (myoferlin)
- ARRDC3 (arrestin domain containing 3)
- DST (dystonin)
- RPS18 (ribosomal protein S18)
- RTN4 (reticulon 4)
- SFTPA2 (surfactant protein A2)
- ANLN (anillin, actin binding protein)
- BNIP3 (BCL2 interacting protein 3)
- SRRM2 (serine/arginine repetitive matrix 2)
- SMAD3 (SMAD family member 3)
- DCBLD2 (discoidin, CUB and LCCL domain containing 2)
- CKAP5 (cytoskeleton associated protein 5)
- MICAL2 (microtubule associated monooxygenase, calponin and LIM domain containing 2)
- LOXL2 (lysyl oxidase like 2)
- FHIP1A (FHF complex subunit HOOK interacting protein 1A)
- STAT1 (signal transducer and activator of transcription 1)
- SPTBN1 (spectrin beta, non-erythrocytic 1)
- AHDC1 (AT-hook DNA binding motif containing 1)
- CD44 (CD44 molecule (IN blood group))
- CEP250 (centrosomal protein 250)
- DENND5A (DENN domain containing 5A)
- YBX1 (Y-box binding protein 1)
- CALD1 (caldesmon 1)
- ZFP36L1 (ZFP36 like 1 zinc finger CCCH-type)
- ZNF292 (zinc finger protein 292)
- EDIL3 (EGF like and discoidin domains 3)
- FLNB (filamin B)
- HSPA8 (heat shock protein family A (Hsp70) member 8)
- MATR3 (matrin 3)
- RPL3 (ribosomal protein L3)
- COL8A1 (collagen type VIII alpha 1 chain)
- TNS3 (tensin 3)
- TPX2 (TPX2 microtubule nucleation factor)
- RPS12 (ribosomal protein S12)
- UBA6 (ubiquitin like modifier activating enzyme 6)
- SET (SET nuclear proto-oncogene)
- KIF4A (kinesin family member 4A)
- AFDN (afadin, adherens junction formation factor)
- BHLHE40 (basic helix-loop-helix family member e40)
- SYNCRIP (synaptotagmin binding cytoplasmic RNA interacting protein)
- HIF1A (hypoxia inducible factor 1 subunit alpha)
- SPSB1 (splA/ryanodine receptor domain and SOCS box containing 1)
- STC2 (stanniocalcin 2)
- PABPC1 (poly(A) binding protein cytoplasmic 1)
- HUWE1 (HECT, UBA and WWE domain containing E3 ubiquitin protein ligase 1)
- HNRNPA1 (heterogeneous nuclear ribonucleoprotein A1)
- PTPRF (protein tyrosine phosphatase receptor type F)
- DIAPH3 (diaphanous related formin 3)
- CST3 (cystatin C)
- BCAR3 (BCAR3 adaptor protein, NSP family member)
- RAI1 (retinoic acid induced 1)
- MLPH (melanophilin)
- RPL37A (ribosomal protein L37a)
- RNF145 (ring finger protein 145)
- WTAP (WT1 associated protein)
- BCLAF1 (BCL2 associated transcription factor 1)
- CSDE1 (cold shock domain containing E1)
- MXI1 (MAX interactor 1, dimerization protein)
- TENM2 (teneurin transmembrane protein 2)
- CALM2 (calmodulin 2)
- KDM6A (lysine demethylase 6A)
- PPP1R15A (protein phosphatase 1 regulatory subunit 15A)
- TPM3 (tropomyosin 3)
- THBS1 (thrombospondin 1)
- LDHA (lactate dehydrogenase A)
- QKI (QKI, KH domain containing RNA binding)
- HSP90AA1 (heat shock protein 90 alpha family class A member 1)

Decreased expression (100):
- VIM (vimentin)
- TPT1 (tumor protein, translationally-controlled 1)
- HSPA5 (heat shock protein family A (Hsp70) member 5)
- GAPDH (glyceraldehyde-3-phosphate dehydrogenase)
- GLIS3 (GLIS family zinc finger 3)
- IER3 (immediate early response 3)
- HMGA2 (high mobility group AT-hook 2)
- IQCJ-SCHIP1 (IQCJ-SCHIP1 readthrough)
- HSP90B1 (heat shock protein 90 beta family member 1)
- MAGI2 (membrane associated guanylate kinase, WW and PDZ domain containing 2)
- RPS24 (ribosomal protein S24)
- AGAP1 (ArfGAP with GTPase domain, ankyrin repeat and PH domain 1)
- MARCKS (myristoylated alanine rich protein kinase C substrate)
- AKAP12 (A-kinase anchoring protein 12)
- RPL35A (ribosomal protein L35a)
- VCL (vinculin)
- KCNMA1 (potassium calcium-activated channel subfamily M alpha 1)
- ZSWIM6 (zinc finger SWIM-type containing 6)
- BTG1 (BTG anti-proliferation factor 1)
- AHNAK (AHNAK nucleoprotein)
- NAP1L1 (nucleosome assembly protein 1 like 1)
- HLA-E (major histocompatibility complex, class I, E)
- CANX (calnexin)
- TMSB10 (thymosin beta 10)
- RPL36A (ribosomal protein L36a)
- LOC112694756 (uncharaterized LOC112694756)
- IFI16 (interferon gamma inducible protein 16)
- CDH13 (cadherin 13)
- IMMP2L (inner mitochondrial membrane peptidase subunit 2)
- HERC4 (HECT and RLD domain containing E3 ubiquitin protein ligase 4)
- BICC1 (BicC family RNA binding protein 1)
- TANC2 (tetratricopeptide repeat, ankyrin repeat and coiled-coil containing 2)
- STC1 (stanniocalcin 1)
- GBE1 (1,4-alpha-glucan branching enzyme 1)
- IFIT3 (interferon induced protein with tetratricopeptide repeats 3)
- KYNU (kynureninase)
- EFNA5 (ephrin A5)
- INTS6 (integrator complex subunit 6)
- ZMYND8 (zinc finger MYND-type containing 8)
- RAI14 (retinoic acid induced 14)
- PNRC1 (proline rich nuclear receptor coactivator 1)
- EIF1 (eukaryotic translation initiation factor 1)
- RPLP1 (ribosomal protein lateral stalk subunit P1)
- PAPPA (pappalysin 1)
- GNB1 (G protein subunit beta 1)
- MT2A (metallothionein 2A)
- ZBTB38 (zinc finger and BTB domain containing 38)
- PITPNC1 (phosphatidylinositol transfer protein cytoplasmic 1)
- PLOD2 (procollagen-lysine,2-oxoglutarate 5-dioxygenase 2)
- ZBTB20 (zinc finger and BTB domain containing 20)
- DIAPH2 (diaphanous related formin 2)
- SLC38A1 (solute carrier family 38 member 1)
- SP100 (SP100 nuclear body protein)
- IGFBP3 (insulin like growth factor binding protein 3)
- GPC6 (glypican 6)
- ASPH (aspartate beta-hydroxylase)
- SOX5 (SRY-box transcription factor 5)
- ANKHD1 (ankyrin repeat and KH domain containing 1)
- INHBA (inhibin subunit beta A)
- SPDYA (speedy/RINGO cell cycle regulator family member A)
- MORF4L2 (mortality factor 4 like 2)
- RPS25 (ribosomal protein S25)
- IRF2BP2 (interferon regulatory factor 2 binding protein 2)
- RHOBTB3 (Rho related BTB domain containing 3)
- OSBPL8 (oxysterol binding protein like 8)
- FOXP1 (forkhead box P1)
- RPL37 (ribosomal protein L37)
- FBXO11 (F-box protein 11)
- VDAC1 (voltage dependent anion channel 1)
- CDK13 (cyclin dependent kinase 13)
- SIPA1L1 (signal induced proliferation associated 1 like 1)
- KDM3A (lysine demethylase 3A)
- ACSL4 (acyl-CoA synthetase long chain family member 4)
- CASK (calcium/calmodulin dependent serine protein kinase)
- GOLGB1 (golgin B1)
- RND3 (Rho family GTPase 3)
- AFF3 (ALF transcription elongation factor 3)
- RPS23 (ribosomal protein S23)
- RTN3 (reticulon 3)
- RPS8 (ribosomal protein S8)
- ITGA2 (integrin subunit alpha 2)
- MT1X (metallothionein 1X)
- BTBD9 (BTB domain containing 9)
- GNAS (GNAS complex locus)
- TMEM132D (transmembrane protein 132D)
- ARL4C (ARF like GTPase 4C)
- AHI1 (Abelson helper integration site 1)
- HLA-B (major histocompatibility complex, class I, B)
- CTSD (cathepsin D)
- ARID4B (AT-rich interaction domain 4B)
- CPEB4 (cytoplasmic polyadenylation element binding protein 4)
- RPS16 (ribosomal protein S16)
- RPL39 (ribosomal protein L39)
- EHBP1 (EH domain binding protein 1)
- PFKFB4 (6-phosphofructo-2-kinase/fructose-2,6-biphosphatase 4)
- RPS13 (ribosomal protein S13)
- FOXO3 (forkhead box O3)
- FBXL7 (F-box and leucine rich repeat protein 7)
- CLMP (CXADR like cell adhesion molecule)
- SAMD3 (sterile alpha motif domain containing 3)
